Set: LJP009 HA1E 24H-ZM-447439-10
Species: Homo sapiens
Database: Enrichr library LINCS L1000 Chem Pert
Set type: genes differentially expressed after treatment with a drug or compound
Resource: https://clue.io/

Up-regulated or higher (27):
CCNA1, CHI3L1, CHN1, CLU, CTSK, DNAJC12, FCGBP, FOXG1, GLRX, HMOX1, HOXD1, ID2, LDOC1, NRGN, P4HTM, PEG10, REEP5, RNASE1, SELENOP, SNHG32, SOX9, SQSTM1, STX1A, TMT1A, USP7,
WDTC1, XIST

Down-regulated or lower (75):
- FGL2 (fibrinogen like 2)
- KRT6A (keratin 6A)
- MT1M (metallothionein 1M)
- IGFBP3 (insulin like growth factor binding protein 3)
- P3H2 (prolyl 3-hydroxylase 2)
- POSTN (periostin)
- CNN1 (calponin 1)
- PRKCH (protein kinase C eta)
- RBP1 (retinol binding protein 1)
- RCAN1 (regulator of calcineurin 1)
- C7 (complement C7)
- IGHD (immunoglobulin heavy constant delta)
- MYL9 (myosin light chain 9)
- KRT19 (keratin 19)
- PLAT (plasminogen activator, tissue type)
- EDN1 (endothelin 1)
- TFRC (transferrin receptor)
- CXCL13 (C-X-C motif chemokine ligand 13)
- MAF (MAF bZIP transcription factor)
- ATF3 (activating transcription factor 3)
- IGLV3-19 (immunoglobulin lambda variable 3-19)
- CXCL9 (C-X-C motif chemokine ligand 9)
- CITED2 (Cbp/p300 interacting transactivator with ED-rich tail 2)
- ATP6V1D (ATPase H+ transporting V1 subunit D)
- ACTA2 (actin alpha 2, smooth muscle)
- EPAS1 (endothelial PAS domain protein 1)
- DEPTOR (DEP domain containing MTOR interacting protein)
- FHL2 (four and a half LIM domains 2)
- LUM (lumican)
- DCN (decorin)
- EGLN3 (egl-9 family hypoxia inducible factor 3)
- AKAP12 (A-kinase anchoring protein 12)
- MYB (MYB proto-oncogene, transcription factor)
- ID4 (inhibitor of DNA binding 4)
- GBP1 (guanylate binding protein 1)
- SERPINE1 (serpin family E member 1)
- EFNB2 (ephrin B2)
- TIMP3 (TIMP metallopeptidase inhibitor 3)
- CCND2 (cyclin D2)
- PTP4A3 (protein tyrosine phosphatase 4A3)
- RHOBTB3 (Rho related BTB domain containing 3)
- AZGP1 (alpha-2-glycoprotein 1, zinc-binding)
- TFF1 (trefoil factor 1)
- COLEC11 (collectin subfamily member 11)
- INHBA (inhibin subunit beta A)
- CAV2 (caveolin 2)
- IGHM (immunoglobulin heavy constant mu)
- CAVIN1 (caveolae associated protein 1)
- MXRA7 (matrix remodeling associated 7)
- MN1 (MN1 proto-oncogene, transcriptional regulator)
- ITM2A (integral membrane protein 2A)
- F3 (coagulation factor III, tissue factor)
- CADM1 (cell adhesion molecule 1)
- PDZK1 (PDZ domain containing 1)
- RGS5 (regulator of G protein signaling 5)
- ANPEP (alanyl aminopeptidase, membrane)
- DKK3 (dickkopf Wnt signaling pathway inhibitor 3)
- NPR3 (natriuretic peptide receptor 3)
- SERPINE2 (serpin family E member 2)
- TSPAN7 (tetraspanin 7)
- ADI1 (acireductone dioxygenase 1)
- TRIB2 (tribbles pseudokinase 2)
- FILIP1L (filamin A interacting protein 1 like)
- CRYAB (crystallin alpha B)
- KRT17 (keratin 17)
- MSMB (microseminoprotein beta)
- KIT (KIT proto-oncogene, receptor tyrosine kinase)
- CXCL12 (C-X-C motif chemokine ligand 12)
- LBH (LBH regulator of Wnt signaling pathway)
- IGLJ3 (immunoglobulin lambda joining 3)
- HLA-DQA1 (major histocompatibility complex, class II, DQ alpha 1)
- PTHLH (parathyroid hormone like hormone)
- TM4SF1 (transmembrane 4 L six family member 1)
- MAL (mal, T cell differentiation protein (MAL blood group))
- FERMT2 (FERM domain containing kindlin 2)
